Set: Oxcarbazepine-1600 mg/kg in CMC-Rat-Kidney-3d
Species: Rattus norvegicus
Database: Enrichr library DrugMatrix
Set type: genes differentially expressed in rat or human cells and tissues after a compound
Resource: https://ntp.niehs.nih.gov/drugmatrix/

Up-regulated or higher (283):
Abcb6, Abcc2, Abcc4, Acaa1b, Acaa2, Acat1, Acox1, Acsm2, Add3, Adh1c, Adora3, Aifm1, Akap4, Akr1b15, Akr7a3, Apoe, Apoo, Atp1b1, Atp2b1, Atp5f1c, Atp5f1d, Atp6v0b, Atp6v0e2, Atp6v1a, Atp6v1c1,
Atp6v1c2, Baat, Banf1, Bdh2, Bmpr2, Brd2, Bsg, Btf3, C18h18orf32, Camk2n1, Ccnt2, Chd4, Chst10, Ciapin1, Cideb, Clcn1, Cltc, Cnpy3, Coa5, Copa, Cops9, Cpeb4, Cpne3, Cpt1a, Creg1,
Cryab, Csde1, Ctdsp1, Ctsd, Ctsl, Cubn, Cyb5a, Cyp2c6, Cyp2e1, Cyp4a8, Dab2ip, Ddc, Ddx6, Decr1, Dlc1, Dpp7, Dus1l, Dusp2, Eef1b2, Ehhadh, Epcam, Ephx1, Eps8, Esd, Ethe1,
Fbxw5, Fkbp5, Folr1, Fth1, Fuca1, Furin, G6pc1, G6pd, Gars1, Gclc, Gda, Gdi2, Glb1, Gldc, Glod5, Glul, Glyatl2, Gnb1, Golga4, Gpx2, Gpx3, Gsr, Gsta2, Gstm1, Gsta3, Gstp1,
Gstt3, Gtf2h5, Hand1, Herpud1, Hibadh, Hipk1, Hmga2, Hmox1, Hprt1, Hrg, Hspa5, Hspa8, Igfbp3, Inhbe, Ip6k1, Ipmk, Isg20l1, Kcna2, Khk, Klf9, Klk1b3, Kmo, Kti12, Lamp1, Larp4b,
Ldhb, LOC120102456, LOC682217, Lyplal1, Macrod1, Maf, Maf1, Mag, Marchf6, Mcrip2, Med1, Mgll, Mgst1, Mif, Mllt6, Mmp11, Mmp2, Mpp1, Mrpl15, Mrps18b, Mrps5, Mtarc1, Mtarc2, Mtm1, Nat8f3,
Ndufa3, Nlgn2, Nptxr, Nqo1, Nr1d2, Nr1h4, Nr2f2, Olfml1, Orai1, P4hb, Pabir1, Pah, Palm2akap2, Pbld1, Pcbp1, Pck1, Pcsk7, Pdk2, Pecr, Per1, Perp, Pgap6, Pgrmc1, Phb2, Plec,
Plpbp, Plpp3, Pnpla2, Polg2, Popdc2, Ppp4r3a, Prdx1, Prodh1, Prodh2, Psat1, Psmb3, Psmb7, Psmd11, Psmd2, Psmd3, Psmd4, Ptcd3, Ptgr1, Ptpn23, Pxmp4, Pyroxd2, Rab11fip3, Rab11fip5, Rab5if, Rai14,
Rbbp7, Rbpms2, Rere, RGD1564906, Rhoc, Rida, Rin2, Rnf10, Rps10, Rps17, Rps3a, S100b, Sars1, Sat2, Scn4a, Sdhb, Sec11a, Secisbp2l, Selenbp1, Selenop, Sert1, Slc13a2, Slc17a5, Slc22a1, Slc22a12,
Slc22a18, Slc25a10, Slc25a45, Slc27a2, Slc37a4, Slc40a1, Slc48a1, Slc4a4, Slc6a18, Slc6a8, Slc7a7, Slc7a9, Smad5, Snx5, Sptbn1, Src, Srsf5, Srxn1, Suclg1, Tacr1, Taldo1, Thnsl2, Tmbim6, Tmem205, Tnfrsf12a,
Tnfsf12, Tns1, Trappc1, Trim28, Tsc22d1, Tsc22d4, Tsku, Tst, Tubb4b, Txn1, Txnip, Uap1l1, Ube2b, Ubr4, Ugdh, UGT1A6, Ugt2b7, Uhrf2, Uso1, Usp2, Usp5, Vapb, Vps51, Wbp2, Wdr83os,
Wnk1, Xylb, Zbtb7a, Zc3h7b, Zfp354a, Zfx, Zwint

Down-regulated or lower (317):
Chd1l, Cela1, Eln, Pccb, Cfl1, Tagln2, Depp1, Slc39a8, Psph, Tbca, Selenof, Hbs1l, Rab17, Samm50, Dstn, Pgam1, Mdh2, Psmd6, LOC103690178, Ephx2, Dio1, Rpl10, Ccl6, Plau, Uqcrc2,
Polr2f, Nid2, Nherf1, LOC302085, Bri3, Chmp5, Ndrg1, Atp5mc3, Atp5mc2, Ces1c, Acadm, Rhoa, Abhd14a, Comt, Ezr, Fmc1, Rps19, Enpep, Ran, Dynll1, Cxcl12, Cx3cl1, Bend5, Irf2bpl, Dpp4,
Swi5, Grn, Cndp1, RGD1561181, Tgoln2, Wsb2, Dusp7, Atrnl1, Fhl1, Atp5pb, Rab11a, Arf4, Lrp2, Tyrobp, Zfp36l1, Nfe2l2, Pgk1, Slc3a1, Kank1, Tspan12, Igfbp5, Ybx3, RGD1565889, Flna, Gc,
Clcnka, Fahd1, Spp1, Tmem50a, C5h1orf210, Calm2, Hmgb2, Lmcd1, Slc35b3, Pcca, Acy1, Aspa, Adss2, Ehd1, Slc22a2, Vdac2, Ppp1r1a, Ctsh, Abhd14b, Prdx2, Tmem256, Sdcbp, Tpt1, Sec31a, Arl2bp,
Pklr, Nnt, Col6a3, Ppfibp1, Nudt4, Cd74, Dhrs1, Ivns1abp, Ier2, Gbe1, Anxa5, Hmgn3, Ankrd10, Xxylt1, Mrpl28, Calb1, Echdc1, Bmal1, Ldha, Septin4, Dcn, Ndufb5, Slc25a30, Tuba1b, Micos10,
Stard10, Cops2, Sult1a1, Dek, Mrfap1, Zeb1, Rpl6, Ndufb8, Cycs, Ak3, Pnrc2, Osgin1, Slco1a1, Sorbs1, Itm2c, Cdo1, Slc45a3, Tmem167b, Bckdhb, Nudt7, Rack1, Ppp1r1b, C1qc, Tmed9, Slc16a1,
Kmt2b, Macroh2a1, Fos, Nrep, LOC690109, Rpl39, Kiaa1191, Nomo1, Tnc, Uqcrh, Ldhal1, Wdr13, Pnp, Slc25a4, Psme1, Slc19a1, Tubb5, Iah1, Proc, Nr0b2, Hnmt, Hspe1, Tmem183a, Calml4, Fxyd2,
Ndfip1, Espn, Ackr3, Pcolce, Cdkn2c, Marcks, Tgm2, Cux1-ps1, Lactb2, Sub1, Lgals3bp, Mtmr6, Gpm6a, Gss, Egf, Nit2, Abhd17c, Ndufa5, Tspan3, Cggbp1, Lyz2, Mrpl16, Atp5po, Ostf1, Rrm1,
Tmed10, Mme, Ibsp, C13h1orf116, Pttg1ip, Gucy1b2, Eif4g2, Aadat, Mpc1, Acadl, Sostdc1, Cox5a, Gatm, LOC100910973, Emc10, Cotl1, Nme2, Umod, Ola1, Ywhah, Stmn1, S100a4, Btg2, Pkig, HIST1H4B,
Rpl23, Rps15, Tceal9, Atp5f1a, Prkar2a, Rps6, Odc1, Sumo3, Clns1a, Hnrnpk, Nedd8, Gng13, Immt, H1f0, Apcs, Rpl12, Cyp2c11, Tff3, Ahcy, Alas2, Slco1a8, Chpt1, Col4a1, Haao, Rps8,
Hao2, Clk2, Ccdc47, Anpep, Lypla2, Tagln, Rufy1, Tnfrsf11b, Atp6ap2, Aspg, Degs1, Tmed7, Ppp1cb, Hsbp1, Uck1, Mpnd, Spp2, Sparc, Echs1, Pitpnb, Gal, Irf7, Snrpel1, RT1-Da, Bkgd,
Pdia3, Cryz, Ggh, Rpl29, Skap2, Cltrn, Grem1, Nek7, Ankrd13c, Rheb, Kat2b, Anapc5, Pls3, Acss2, Galnt11, Slc38a2, Ndufb11, Urod, Fahd2a, Atp6v1f, Plod2, Slc44a4, Acta2, Stx7, Kifc1,
Gamt, Tpm4, Eci3, Rab29, Cisd1, Ppfia4, Rraga, Vim, Lhpp, Prc1, Slc7a12, Fmo3, Zfp36, Rbp1, Akr1b1, Prlr, Msrb1
